Set: OR52B2 knockdown 96h HA1E
Species: Homo sapiens
Database: Enrichr library L1000 Kinase and GPCR Perturbations
Set type: genes differentially expressed after knockdown, knockout, mutation or overexpression of the named gene
Resource: https://clue.io/

Up-regulated or higher (300):
ABCF2 ABI2 ABTB2 ACP1 ACSBG1 ACTR10 ACTR2 ADAMTSL4 ADD3 ADNP2 AFDN-DT ANAPC1 ANKRD34C ANKS1A ARF1 ARHGAP5 ATP6V0A4 ATXN3 AVPR1B B3GNT3 BAG1 BCAP29 BLMH BLTP2 BMAL1
BMP3 BRAF BRD3OS C11ORF48 C1GALT1C1 CACNA1B CACNA1D CAMKK2 CASP6 CC2D2B CCDC15 CCDC33 CD1C CD46 CENPU CHRNA6 CLUHP3 CNTN6 COG2 COL4A1 COPG1 COQ3 CREG1 CRYBB3 CTPS2
CYBC1 DBF4 DDX17 DHRS7B DHX34 DHX8 DLAT DOCK9 DUS4L DYNC2I1 EDA2R EDAR EIF2D EIF3D ETV7 EXOSC5 EYA4 FBL FBXW12 FDPS FKBP4 FKRP FKSG49 FLAD1 FRAT2
G6PC2 GABRR1 GADD45GIP1 GALK2 GAPDH GAR1 GCA GGT5 GID8 GMEB1 GOLPH3L GPR176 GSS HADHB HBE1 HDHD5 HNF4G HNRNPH1 HNRNPU HOOK2 HSDL2 HSPA6 ICAM3 IDH1 IFNA10
IL11 IL2RG INSIG1 ITGB1 ITGB3 ITPR3 KATNA1 KCNIP1 KCNV1 KDSR KIAA0040 KIAA0894 KIDINS220 KIF13B KLHL20 KRT19P2 LAMTOR2 LGI1 LHCGR LINC00588 LMTK2 LOC100130741 LOC100287590 LPIN1 LPL
LRP3 LRRC1 LYRM2 LYRM9 MAFG MAFK MAPK4 MBNL2 MCF2 MED9 MEGF6 MFAP3L MIA2 MIS12 MMACHC MOAP1 MRE11 MRM1 MRM3 MRPL28 MRPL34 MRPS30 MSH3 MTNR1A NAPG
NECTIN1 NOL8 NOS3 NPAS2 NRF1 NRIP2 NUDT13 NUP205 OR2B6 P2RY6 PAQR5 PAWR PCDHGA8 PDCD4 PDE4C PEX1 PEX16 PEX6 PGS1 PIEZO1 PIGO PITRM1 PJA1 PKNOX1 PKP4
PLA2G5 PLAAT2 PLGRKT POU3F2 PPARA PPIAL4A PRDX2 PRICKLE3 PRKAB2 PRKAG2 PRKN PTCD1 PTPRB PURG RAB22A RAB32 RABGGTB RBFA RC3H2 RECQL5 RELB REN RFXAP RGS12 RHOBTB3
RNF144A RNF6 RNFT1 ROCK1 RPP40 RPS6KA3 RREB1 RRP12 RSL24D1 RSPH14 RSRC2 RSRP1 RWDD1 SAFB SCN3B SCRN3 SEPTIN11 SERINC1 SERP1 SF3B5 SH2D3C SH2D4A SLC17A5 SLC1A4 SLC2A10
SLC39A9 SLC49A3 SLC6A2 SLC9A2 SMAD5 SMAD9 SMARCC1 SMNDC1 SNW1 SPAG11A SPART SPATA7 SSX5 ST6GALNAC4 STAP2 STK3 STX11 STX17 SYPL1 TAF1D TBC1D31 TCAF1 TCFL5 TECPR2 TEFM
TEX28 TGFBRAP1 TIMM22 TMBIM4 TMED2 TMEM94 TMSB10 TOX TRAF1 TRIM2 TSFM TUBB6 TUBG2 TWF1 TXNL4A UBE2B UBE2G2 UBQLN4 UCN UFSP2 ULK4 UTRN VAV2 VCP VPS53
WAPL WDR25 XIAP ZBED8 ZBTB22 ZBTB6 ZC3H7B ZDHHC14 ZFAND1 ZFPL1 ZFR ZFTRAF1 ZMYM2 ZMYND8 ZNF112 ZNF175 ZNF24 ZNF362 ZNF408 ZNF611 ZNF614 ZNF79 ZNF862 ZSCAN16 ZSCAN2

Down-regulated or lower (300):
ARRB2, CHRNA10, CACNG1, MBL1P, SLC22A8, TERF2IP, CALCR, ZNF528, ZNF221, RPS14, FMO2, ROR1, SMR3B, AGTR2, GPR75, SNX17, PRPF40A, RFPL1S, COX4I1, SPTLC3, PPFIA3, MEFV, KBTBD4, PTPRK, NCAM1,
OR1G1, PEPD, CRYGB, DHFR, SLC39A2, MAP3K9, DNAJA4, PAQR4, N4BP2L1, ATXN3L, SEC14L5, ADRB1, CNTNAP1, PIK3R2, STAT4, OLFML2B, C13ORF41, EMX1, MIP, FASTKD2, IFNA21, FMO5, SLC38A12, STK38, ANGPTL8,
GPR12, EZH2, PCDHB1, FGF16, TAPT1, KCND2, GRM7, SH3TC2, PFDN1, CCDC71, FBXO38, MAGEL2, PTGER3, VAC14, AP3B2, TNFRSF11B, F2RL1, MT1F, FZD8, RNF40, TLN2, TNFSF18, TARBP2, SIGLEC1, NPHP4,
RPL5, TEC, CDH8, FSCN2, ARSA, VPS33A, OR10H2, IMMT, MAGEC3, MAS1, RASAL1, KHDRBS1, CAP2, FGF22, ZNF701, DYRK1B, SLC9A7, TMLHE, MIA2, GTF2F1, ADRA1D, TAF1B, DRP2, TCP11, VPS45,
SPHK2, CSK, RNF111, PCGF1, C12orf43, TBC1D22A, ZNF407, TUBA4A, B3GALT4, SLC34A1, TRPC2, DMAC2, EXOC6B, NTF3, HUWE1, MSRA, INPP5B, KDM8, STMN1, MTMR14, MAST2, CDKL1, ADCY2, SCGB1D1, EXOSC7,
DOCK10, RNF19B, CSTF1, SUPT5H, HJURP, GCKR, FMO1, RGSL1, CDK3, NKX6-1, KRT37, RTN4, H2BC17, OR2F1, HERC3, CCL16, FGGY, WASF2, CER1, PITPNM3, FASLG, FSHB, MC1R, SAA3P, RANBP1,
TGFA, RAB33A, BTBD7, CHRM2, SDC1, NPEPPS, DNAI1, MAPKAPK5-AS1, CPNE6, ZNF623, CELF3, ATOSB, TMEM43, TNFSF11, HDGF, LPCAT3, TXNRD1, PTAFR, ST7L, CUBN, FSCN3, ECE2, ITSN1, OR2C1, GNL3LP1,
ADAMTS6, UMPS, PWP1, CCR4, POLG, LCE2B, GHRHR, MYF5, FSHR, MTOR, FAIM2, MYO1F, TACO1, RBPJ, PRPF18, PPP5C, CDK20, LYZL6, NACAD, SLITRK2, TMA16, NRL, SERPINA4, SLC6A5, PCNA,
KRT32, SRBD1, C8A, AAK1, KRT35, FAM50B, NAT8, MAPKAPK2, TRIM62, ABCD1, NPPB, SUZ12, SLC22A17, PPM1G, SIGLEC9, ANXA2P1, SPSB3, RECK, CACNG5, ZKSCAN8, ZWINT, VSNL1, PAX3, TNS1, QRICH1,
FLNC, PCSK7, CCDC198, GDPD2, LINC03124, POU6F1, ACTL6B, PDK2, POLE, C3orf18, AMBN, KAT6A, FMO6P, AHCTF1, PRPS1L1, SGCG, DNAJA3, CDKN2AIP, DNM3, BCL2L1, SCRT1, KALRN, MAGED2, POLR1E, SLC2A4,
TRDMT1, FOXE3, DYSF, AFF3, POMC, STARD3, EIF3L, AVEN, HTR6, MLN, KIRREL1, TBX6, GJA1, PPP6R2, AMPH, CENPC, TOP3A, RPL37, HLA-DOA, DAB1, IL1RAPL2, KIF25-AS1, OR1A1, LOC100131532, NFKB1,
SPTBN4, PARD3, COMT, ZNF771, KHK, NRG1, TEAD3, KPNA6, RORA, ISLR, KHSRP, NR6A1, DRICH1, RIF1, ARMH3, DCHS1, CFAP74, ALPK3, DDX23, TNFSF10, CADPS, MRPL46, VAMP3, MTNR1B, MAPRE3
